# Tobramycin

Organism: Homo sapiens
Source: Enrichr library LINCS L1000 Chem Pert Consensus Sigs
Set type: genes differentially expressed after treatment with a drug or compound
Resource: https://maayanlab.cloud/sigcom-lincs/#/Download

Up-regulated or higher (243):
ABCC5, ACTA2, ADAM10, ADD3, ADGRA3, ADGRE5, ADM, AGT, AK1, AK4, AKAP7, ALDH1A1, ALDH5A1, ALOX5, ANXA1, APOBEC3B, APOM, AQP9, ARID5B, AURKA, BAG2, BAG6, BCHE, BPHL, BSCL2,
CASP2, CASP7, CBX7, CCDC86, CCL5, CCNA2, CD300A, CD8A, CD99, CEMIP, CEP70, CHI3L1, CHMP6, CKB, CLDN1, COCH, COL1A2, COQ8A, CRIP1, CRLF1, CRYL1, CSGALNACT1, CSRP2, CST7, CTSV,
CTSW, DAXX, DCXR, DEAF1, DENND1A, DES, DKK1, DLX5, DNAAF5, DNAJB2, DNAJC9, DNM1L, DNTT, DRC9, E2F2, ECI2, EIF1AY, EPHA4, ERVMER34-1, ESD, ESRP1, EYA2, F3, F5, FAM111A,
FAM117A, FAM149A, FAM8A1, FGFR3, FGR, GALNT3, GCHFR, GGA1, GGH, GLB1L2, GLUL, GNAI1, GOLIM4, GPER1, GSTP1, GZMA, HAT1, HBB, HBD, HDDC2, HDHD3, HGD, HGS, HLTF, ID1,
ID4, IDH2, IFITM1, IFITM2, IFITM3, IFRD2, IGFBP2, IGLL1, IL2RG, ITGA6, KCNJ16, KCNMB1, KDM3B, KDM5D, KLK11, KRT5, LCN2, LPAR2, LRRN3, LTF, LY75, MAD1L1, MARCKSL1, MEIS1, MEPCE,
MICAL2, MLC1, MLF1, MPP1, MSMB, MSRB2, MT1M, MXI1, MXRA7, MYO1B, NAMPT, NGRN, NINL, NKG7, NKX2-2, NME4, NPY, NRN1, NT5E, NUDT1, NUDT4, NUP85, P4HA1, PCCA, PCP4,
PDE4B, PDGFA, PDLIM2, PDP1, PLK1, PLTP, PLXNB2, PPM1H, PRF1, PRKCZ, PRUNE2, PTP4A1, PTPRZ1, QDPR, RAB21, RAMP1, RASGRP1, RBM38, RBP1, RCAN1, RELN, RFC4, RHOB, RNASE2, RNF141,
RNF167, RNF43, RPIA, RPP38, RPS4Y1, RTN3, S100A8, S100A9, SAT1, SELENBP1, SERPINI1, SIPA1, SIPA1L1, SIRT3, SLC15A2, SLC16A1, SLC19A1, SLC1A1, SLC25A14, SLC25A37, SLC26A2, SLC2A5, SLC37A4, SLC39A14, SLC44A4,
SLC4A4, SLC5A6, SMC2, SNAP25, SNX11, SORBS1, SORBS3, SORD, SPOCK1, STAG3, STC1, STEAP1, STK32B, STOM, SUN1, TARDBP, TBL1XR1, TCTN3, TECR, TESC, TFDP2, TGIF1, THOP1, TM7SF2, TMBIM1,
TMEM14B, TMEM47, TMOD1, TNFAIP6, TNFRSF11B, TRAPPC3, TSPAN8, UCHL1, USP13, VAV3, VDAC1, VNN1, VSNL1, WEE1, WIF1, YBX3, ZBTB16, ZIC1

Down-regulated or lower (247):
ADAM17, ADCY9, ADGRF5, ADGRL2, ADIPOQ, ADORA2B, AGR2, AHR, AMDHD2, AMIGO2, ANK2, ANOS1, APBB2, ARHGDIB, ARMCX1, ASCL1, ASS1, AXL, BCAR3, BHLHE41, BST2, BTBD3, C1QA, C1QB, C7,
CA2, CCL13, CCL19, CCR2, CD36, CD53, CD55, CDC42, CDH11, CDH5, CEACAM5, CEACAM6, CEP170, CFD, CHGB, CHST1, CLEC2B, COL14A1, CPA3, CPB1, CRABP2, CRK, CTSZ, CX3CL1, CXCL14,
DAB2, DACT1, DCLK1, DEPTOR, DHRS2, DLD, DLK1, DMXL2, DNAJB6, DOCK4, DOCK9, DPYD, DPYSL2, DSE, DST, DUSP11, EEF1A2, EFNA5, EGR2, EMP1, ENOPH1, EPB41L3, EVI2A, F13A1, FABP4,
FBN1, FBP1, FGG, FOXF1, FSTL1, FUT8, FZD2, GAB2, GABRE, GAREM1, GPC3, GPR183, GRB14, GSPT2, HBP1, HCLS1, HERPUD1, HGF, HMG20B, HNMT, HOXB6, HOXD1, HPGD, IGFBP4, IL18,
IL6ST, INSM1, IRF4, ITGB1BP1, JADE1, KCNN4, KCTD12, KRT18, KRT19, KRT7, KRT8, L1TD1, LAMP5, LDOC1, LEPR, LHFPL2, LIMCH1, LIPG, LPL, LSM5, LY6E, LYPD3, MAF, MAGEA1, MAGEA11,
MAGEA12, MAGEA3, MAGEA6, MARCKS, MCL1, MCUB, MDFIC, MEOX2, MFAP2, MGLL, MMP2, MMP7, MTRR, MUC5B, MYOF, NDNF, NID1, NMNAT2, NOTCH1, NPC1, NPTX2, NR2F6, NR3C1, NRP1, OGN,
OLFML1, OPN3, OXA1L, PAPSS2, PBX1, PDE10A, PDHX, PDZD2, PEG3, PIEZO2, PITX1, PLAAT3, PLAC8, PLAT, PLCB4, PLEKHM1, PLXDC1, PMP22, PON3, PPARG, PRKAR2B, PRODH, PTGER4, PTGIS, PTPRN2,
QKI, RABAC1, RASSF2, RBM3, RBM34, RELB, RET, RFTN1, RGS10, RGS16, RGS5, RHOBTB3, RIN2, RTN2, RYBP, S100A10, S100A14, S100A2, S100P, SAMSN1, SCG5, SCGB1D2, SCGB2A2, SCNN1A, SEL1L,
SERPINB5, SFRP4, SFTPB, SIX2, SLC20A1, SLC39A8, SLIT2, SNAI2, SOWAHC, SOX11, SPINK1, SPINT2, SQSTM1, SRGN, SSBP2, ST6GALNAC5, SUB1, TAX1BP3, TBC1D2B, TBC1D4, TCF21, TCN1, TES, TFEC, TFF1,
TGFBI, TGFBR3, TGM2, THBD, THBS1, THSD7A, TIAM1, TLE4, TLR4, TM4SF1, TMED5, TMEM176B, TMEM45A, TNS3, TOX3, TPBG, TPD52, TRIB3, TRIM29, TRIM44, TXNDC9, ZW10
